Gene set: Ak-192 Pmel-Bo112 GSE157360 1
Species: Mus musculus
Database: Enrichr library RNAseq Automatic GEO Signatures Mouse
Study: GSE157360
Set type: genes differentially expressed between conditions of a GEO RNA-seq study

Up-regulated or higher (250):
2410002F23Rik 2610005L07Rik 2610021A01Rik Adamts4 Adamts1 Adnp2 Ahr Akna Alkbh1 Anxa7 Arhgef2 Arid5a Arrdc3 Atf3 Atf4 Atf5 B2m Bbc3 Bid Birc2 Brd2 Cars1 Ccdc93 Ccl5 Ccnl1
Cd274 Cdc42ep4 Cdk12 Cdkn1a Cebpg Chac1 Chd2 Clic4 Clk1 Clk4 Cnot12 Cnot4 Col15a1 Col1a2 Csf1 Csrnp1 Cttnbp2nl Cxcl10 Dhx58 Dtx3l Dusp1 Dusp16 Dusp8 Dyrk2 Egr1
Eif4a2 Eif5 Endov Epc1 Fam53c Fbxo42 Fem1b Fnbp4 Fos Fosl2 Foxo3 Gbp2 Gbp3 Gbp5 Gbp7 Rgs16 Glis3 Gm21092 Gm6483 Gna13 Gnl3 Gypc H1f0 H1f2 H2-D1
H2-K1 H2ac25 H2ax H2bc4 H3f3b H4c9 Helz2 Herc6 Herpud1 Hivep1 Hivep2 Ice2 Ier2 Ifih1 Ifit1 Ifit2 Ifit3 Ifit3b Ifitm3 Ifrd1 Il17ra Ino80 Irf1 Irf2 Irgm1
Isg15 Jun Junb Kansl3 Kdm6b Khdc4 Klf6 Klf7 Klhl25 Lama4 Lipe Lratd2 Lzts2 Maff Mafg Maml2 Marcksl1 Mdm2 Mettl21a Mga Mid1 Mlkl Mx1 Mx2 Mylip
Nav3 Nbea Ncoa7 Nectin2 Nfkb1 Nfkb2 Nfkbia Nfkbie Nop58 Nr4a1 Nr4a3 Oasl1 Ogfr Oser1 Parp10 Parp14 Parp9 Pax3 Pde10a Peli1 Phlda1 Pim1 Plekha4 Plk2 Plscr1
Pnrc1 Polr2g Ppp1r10 Ppp1r15a Ppp4r2 Pprc1 Psd Ptpn12 Rbm39 Rbm43 Rel Rela Relb Resf1 Rfx5 Rhbdf2 Rhob Rigi Ripk2 Rnd1 Rnd3 Rnf135 Zfp36 Rsad2 Rsbn1l
Rtp4 Samd9l Sass6 Sav1 Sdc4 Selenow Sema6a Sesn2 Sf3b1 Sgk1 Sgms2 Shisa5 Slc1a4 Slc23a2 Slc25a25 Slc25a37 Slc2a6 Slc38a1 Slc38a2 Slc3a2 Slc7a11 Slc9a8 Snhg16 Sqstm1 Stat2
Stil Stk40 Stx11 Sun2 Szrd1 Taf1d Tanc2 Tapbp Tdrd7 Tgif1 Tjap1 Tmem140 Tnfaip2 Tob2 Tox4 Trib3 Trim25 Trim26 Trim56 Trp53 Tsr1 Txnip Ubc Unk Usp36
Whamm Wsb1 Zbtb10 Zbtb17 Zbtb21 Zc3h12c Zc3h6 Zc3h7a Zc3hav1 Zcchc2 Zfas1 Zfp202 Zfp280d Zfp36l1 Zfp507 Zfp655 Zfp703 Zfp719 Zfp945 Zfx Zhx2 Znfx1 Znrf1 Zswim4 Zup1

Down-regulated or lower (250):
5031439G07Rik, Aak1, Ablim1, Acly, Adam10, Adgra3, Adi1, Ago2, Ahnak2, Ak3, Aldoa, Amd1, Angptl2, Anp32e, Anxa5, Apc, Aph1c, Aplp2, Apoe, Arhgdib, Arhgef12, Arl2bp, Atp11a, Atp2a2, Atp5mc3,
Atp6v0a2, B4galt5, Bace2, Bdh1, Bltp2, Bri3bp, Calm1, Calm3, Calr, Canx, Cavin1, Cbx6, Ccn4, Ccnd1, Ccnd2, Ccnf, Cd81, Cdc40, Cdk2, Cenpf, Cntfr, Cox6b1, Coxfa4, Cryab, Csk,
Csnk1e, Cst3, Ctnnb1, Ctsd, Dag1, Dbi, Dcaf7, Dct, Dicer1, Dmxl2, Dnajb11, Dnajc3, Dock5, Dpysl2, Dstyk, Dynll2, Edem1, Edem3, Eef1a1, Eef1d, Elovl6, Emilin1, Emp3, Eno1, Eogt,
Ephx1, Eps8, Erlin2, Extl3, Fabp5, Fam120a, Fam174b, Fam53b, Fbxo21, Fdps, Fkbp4, Ftl1, Gfpt1, Gjb2, Gng12, Gnpda1, Gnptab, Gpr137b, Gsta1, Gstp1, Gusb, Hectd1, Hk2, Hnrnpa1, Hnrnpa3,
Hnrnpab, Hsp90aa1, Hsp90b1, Hspa5, Hspa8, Hspd1, Hsph1, Hyou1, Id2, Il10rb, Itga6, Itgb3, Itpripl2, Jpt1, Kcnab2, Khdrbs1, Klhl42, Kpna2, L3mbtl2, Laptm4a, Lbh, Ldha, Lmnb1, Lpcat1, Lrp6,
Man2a1, Map1b, Mapk8ip1, Mat2a, Mc1r, Mdh1, Met, Mgat5, Mical3, Mindy2, Mknk2, Mlana, Mlec, Mlph, Mmp14, Mpzl1, Mrpl18, Psap, Myo5a, Nckap5l, Ndufb3, Nif3l1, Nin, Oat, Oxct1,
P4hb, Paics, Pakap, Pclaf, Pcyox1l, Pdia3, Pdia4, Pdia6, Pdxk, Peds1, Pgam1, Pgk1, Phb1, Pianp, Pigk, Pip4k2b, Pkm, Plekha8, Plxna1, Pmel, Pomk, Pomp, Prdm16, Prdx1, Ptma,
Ptpn14, Ptprm, Ptprs, Rab27a, Rhoq, Rnf145, Rnf26, Rpn1, Rps4x, Rtn3, Rxra, S100a11, S100b, Scd2, Scn8a, Sdc1, Sdhc, Sdhd, Sel1l, Sema4c, Serpinh1, Set, Setd7, Sh3pxd2b, Sigmar1,
Sirpa, Skp1, Slc16a3, Slc24a5, Slc25a13, Slc25a4, Slc35b4, Slc39a10, Slc45a2, Slc61a1, Slc6a6, Slk, Smarcc1, Smarcd1, Snx33, Sorbs1, Sorbs3, Sort1, Spcs3, Sptbn1, Sspn, Ssr1, St3gal1, St3gal4, Steap3,
Sub1, Syngr1, Tacc1, Tmbim6, Tmed2, Tmem184b, Tmem268, Tmem51, Tpi1, Tpr, Tram1, Trim63, Tspan10, Tuba1a, Tuba1b, Tuba1c, Tubb3, Tubb4b, Tubb5, Tyr, Tyrp1, Ugcg, Uqcrh, Utrn, Zc3hav1l
